Organism: Homo sapiens
Source: Enrichr library LINCS L1000 Chem Pert
Set type: genes differentially expressed after treatment with a drug or compound
Resource: https://clue.io/

Up-regulated or higher (62):
- ACD (ACD shelterin complex subunit and telomerase recruitment factor)
- AKR1B10 (aldo-keto reductase family 1 member B10)
- ALDH1A1 (aldehyde dehydrogenase 1 family member A1)
- AQP3 (aquaporin 3 (Gill blood group))
- ASS1 (argininosuccinate synthase 1)
- CALM3 (calmodulin 3)
- CD74 (CD74 molecule)
- CHI3L1 (chitinase 3 like 1)
- CIAO3 (cytosolic iron-sulfur assembly component 3)
- CLEC2B (C-type lectin domain family 2 member B)
- COL5A1 (collagen type V alpha 1 chain)
- COL6A1 (collagen type VI alpha 1 chain)
- CRP (C-reactive protein)
- CTSB (cathepsin B)
- CYP3A5 (cytochrome P450 family 3 subfamily A member 5)
- DCN (decorin)
- DEPP1 (DEPP autophagy regulator 1)
- DPYD (dihydropyrimidine dehydrogenase)
- EFHD1 (EF-hand domain family member D1)
- EVI2A (ecotropic viral integration site 2A)
- FAP (fibroblast activation protein alpha)
- FGFR3 (fibroblast growth factor receptor 3)
- FHL1 (four and a half LIM domains 1)
- FOXG1 (forkhead box G1)
- GATM (glycine amidinotransferase)
- GFAP (glial fibrillary acidic protein)
- GRAMD2B (GRAM domain containing 2B)
- HMGCS2 (3-hydroxy-3-methylglutaryl-CoA synthase 2)
- HPRT1 (hypoxanthine phosphoribosyltransferase 1)
- HSD17B2 (hydroxysteroid 17-beta dehydrogenase 2)
- IL1R1 (interleukin 1 receptor type 1)
- IL1R2 (interleukin 1 receptor type 2)
- KRT23 (keratin 23)
- KYNU (kynureninase)
- LCN2 (lipocalin 2)
- LRRC17 (leucine rich repeat containing 17)
- MACROH2A1 (macroH2A.1 histone)
- MARCHF6 (membrane associated ring-CH-type finger 6)
- MTSS1 (MTSS I-BAR domain containing 1)
- MUC5B (mucin 5B, oligomeric mucus/gel-forming)
- NDRG2 (NDRG family member 2)
- NFIB (nuclear factor I B)
- PDGFRA (platelet derived growth factor receptor alpha)
- PLA2G4A (phospholipase A2 group IVA)
- RCAN2 (regulator of calcineurin 2)
- S100P (S100 calcium binding protein P)
- SCRG1 (stimulator of chondrogenesis 1)
- SEMA3C (semaphorin 3C)
- SLC1A3 (solute carrier family 1 member 3)
- SLC2A5 (solute carrier family 2 member 5)
- SLC37A4 (solute carrier family 37 member 4)
- SOBP (sine oculis binding protein homolog)
- SPINK1 (serine peptidase inhibitor Kazal type 1)
- SULF1 (sulfatase 1)
- TRPS1 (transcriptional repressor GATA binding 1)
- UCP2 (uncoupling protein 2)
- VDAC1 (voltage dependent anion channel 1)
- VNN1 (vanin 1)
- VSIG4 (V-set and immunoglobulin domain containing 4)
- XIST (X inactive specific transcript)
- YWHAE (tyrosine 3-monooxygenase/tryptophan 5-monooxygenase activation protein epsilon)
- ZIC1 (Zic family zinc finger 1)

Down-regulated or lower (23):
- ADCY1 (adenylate cyclase 1)
- ANXA3 (annexin A3)
- CEP15 (centrosomal protein 15)
- COL4A5 (collagen type IV alpha 5 chain)
- CPVL (carboxypeptidase vitellogenic like)
- CYB5A (cytochrome b5 type A)
- DDX3Y (DEAD-box helicase 3 Y-linked)
- DNAJB6 (DnaJ heat shock protein family (Hsp40) member B6)
- ENO2 (enolase 2)
- FLRT3 (fibronectin leucine rich transmembrane protein 3)
- GREB1 (growth regulating estrogen receptor binding 1)
- HBB (hemoglobin subunit beta)
- HLA-DQA1 (major histocompatibility complex, class II, DQ alpha 1)
- IDI1 (isopentenyl-diphosphate delta isomerase 1)
- KRT19 (keratin 19)
- MAOA (monoamine oxidase A)
- MSRB2 (methionine sulfoxide reductase B2)
- RBP1 (retinol binding protein 1)
- RPS4Y1 (ribosomal protein S4 Y-linked 1)
- SPATS2L (spermatogenesis associated serine rich 2 like)
- TBX3 (T-box transcription factor 3)
- TFPI2 (tissue factor pathway inhibitor 2)
- YME1L1 (YME1 like 1 ATPase)

Gene set: LJP008 HA1E 24H-GSK-J4-0.37
